Gene set: Mouse Htt-interacting Proteins Identified By Pull Down Assay PMID17500595
Species: Mus musculus
Database: Enrichr library HDSigDB Mouse 2021
Study: PMID:17500595
Set type: gene signatures collected for Huntington's disease research
Resource: https://www.hdinhd.org/

Genes (62):
Plin4, Ldhb, Slc1a2, Slc25a3, Sptan1, Csl, Tpm1, Pkm, Cdh13, Diras2, Ndufs1, Gnao1, Hadha, Chchd3, Cox5a, Vdac2, Gnb2, Ndufa8, Ldha, Uqcrc2, Ndufv2, Etfb, Dlst, Plp1, Sfxn3,
Dld, Aldoa, Cenpv, Syt1, Ywhag, Cpt1b, Chchd2, Aoc3, Vdac1, Alpl, Cacna2d1, Ndufa9, Ckm, Atp1b1, Mog, Syt2, Cd36, Immt, Slc25a11, Dlat, Cmc1, Itpr1, Uqcrc1, Mtx1, Cavin1,
Stx1b, Rac1, Syn1, Eno3, Jph2, Snap25, Rab3a, Spag1, Asph, Stxbp1, Cnp, Luc7l2
